Gene list: CPC020 HA1E 6H-danazol-10.0
Species: Homo sapiens
Database: Enrichr library LINCS L1000 Chem Pert
Set type: genes differentially expressed after treatment with a drug or compound
Resource: https://clue.io/

Up-regulated or higher (69):
LSM14A ZNHIT1 AASS TPI1 DDX17 ZNF84 HUNK IGFBP1 PPFIBP1 XK BBIP1 ZNF93 HUS1 LMF2 ZNHIT2 RSU1 NAXD GYG2 ZNF783 AFG3L2 UCP3 FERMT2 KLHL35 ZNF787 INPP5B
ZRSR2 COPE CPNE6 PTMA LAMA4 LCK EIF4B ZNHIT6 HAVCR1 CCHCR1 ZP2 CACNA1D ZNF839 AAK1 CCDC81 IDH3G DNAI2 STX1A KRIT1 WASHC3 PRLH BAZ2A NEU2 TMCO1 ZNF79
COCH DNTTIP2 FPGS ZNRF4 ZNHIT3 HLA-DRA SFRP1 KCND2 TICAM1 DNMT1 MARS1 DTNA MLEC NRG1 NPAS2 BTBD3 UBR7 ITCH DNAJB4

Down-regulated or lower (34):
ASH1L, MYO1F, BRCA2, GPATCH8, H2AC11, ALDH9A1, TLR4, TOP2A, APOE, ATP6V0E1, CIB2, AIRIM, ASGR2, CACTIN, CLEC1B, DECR2, RAB11B, NPAS2, ICAM1, MCM3, ARL3, CEACAM5, ACOX1, ALDOA, ATP8B2,
ART3, TIMCC, GP9, FAM135A, ARMCX6, CYLD, GHRHR, MOK, IGF2R
